Organism: Homo sapiens
Source: Harmonizome dataset LINCS L1000 CMAP CRISPR Knockout Consensus Signatures
Set type: gene perturbation
Association: gene-gene associations by differential expression of gene A following perturbation of gene B
Measurement: gene expression by L1000 assay

Increased expression (249):
MAP7, RPS4Y1, DEGS1, TPSAB1, KDM5D, CXCL9, NNMT, AMIGO2, EIF1AY, PLAAT3, JCHAIN, NVL, SLC38A1, TOX3, ARHGAP29, MMP1, SLC39A8, COMP, TOB1, TXLNA, SKIC2, AGR2, PMP22, MAP3K5, CTBP2,
ADIRF, PTP4A2, CXCL14, PRKCZ, SNAI2, BAD, STK26, GNA11, PERP, SLC20A1, FTH1, RAPSN, KLF5, TNS3, BASP1, CLGN, CCL19, HAUS3, DDX3Y, KIF5B, CPB1, CCDC92, LRFN4, LDOC1, ETS2,
SCGB1D2, TSPAN4, NID2, SLC26A2, PPP3CA, NOTCH2, EML3, MLPH, PLXNC1, PPP1R14B, MBL2, SQLE, TFPI2, TSPAN12, KANK1, PDE10A, GREM1, SSBP2, YBX3, COL16A1, ID1, SERPINI1, QPCT, TBC1D9, SCGB2A1,
DOCK9, MOK, PLXNB2, GAS6, ESR1, DSE, AEBP1, KRAS, NOTCH2NLA, AXL, KIAA0930, AHR, EHF, MTCL1, PDGFC, TUBGCP3, CCP110, MYO6, GADD45A, SLC30A1, MACROD1, FAM13A, CHAC1, COL11A1, SH3BGRL,
DNAJC12, DKFZP586I1420, PTER, VPS13C, MET, DNMT1, NINJ2, TBC1D8, SIK1, RNASE1, NAXD, IDO1, DCLK1, CPM, ITGB1, HTRA1, LRRC15, KRT7, EFNB2, PLEC, SIDT2, CD40, RRAGA, FADS1, LIMCH1,
NAA15, MGAT4B, LAMA5, SMAD7, OTUD4, PLEKHF2, LTBP2, LMNA, PHACTR2, AGAP1, EXPH5, GATA2, TGFB1I1, CGA, NXN, SLC3A1, UPF3A, PRKCI, PFKM, PTK2B, DPYSL2, PXDC1, GOLIM4, ADAMDEC1, FST,
BTBD3, DVL1, LPAR1, TBC1D16, PTPN3, MICALL2, TBC1D12, ELAC2, IGFBP1, RIN2, USP22, KRT19, KCNS3, NAV2, OSR2, CYB5R2, SLC29A1, THAP12, SPON2, PAEP, PLA2G7, LSS, PAPSS1, BICC1, LRRC1,
TIMP1, PLD3, GUCY1A1, APOD, PDPK1, KLC1, DSP, DDX39A, CHD4, CRISPLD2, CDH11, SMC4, RAP2A, DACH1, COL10A1, LAMB1, ITGBL1, DYNLL1, LGR4, PLCB3, USP9Y, TMEM165, HLA-DQB2, CD9, MLLT3,
TSPYL5, SLC7A5, CDCP1, GNG11, HES1, CELSR1, COL7A1, TMPRSS4, SLCO1B3, FARP1, NOTCH1, MPRIP, FBLN2, COL4A5, DUSP7, SLC44A4, ADGRG6, HMGN5, KANK2, CXCL11, BTG1, ABCC4, STK25, NUMA1, ABCG1,
S100PBP, DNAJB14, SEPTIN10, DGKZ, ATG4B, EHBP1L1, BCAT2, KLF10, CPS1, RTN3, ANXA4, HERC2, AKR1C1, PYGL, NCDN, GAREM1, ATMIN, RAB40B, EDRF1, SLC37A4, PCF11, REXO2, ZBTB20, KAZN

Decreased expression (249):
XIC, MAL, ATP6V1D, PI3, SPRR3, S100A7, S100A9, PEG3, GYPC, CXCL8, AKR1B10, LY6D, FABP7, SLC6A14, CXCL12, MYBPC1, KRT13, NRN1, FHL1, SELL, AK4, PADI2, SMAGP, OPHN1, TGFBR2,
UCHL1, IKBKE, S100A8, SPINK5, CEACAM1, MT1E, CFI, ANXA1, SPRR1B, MGP, HSPD1, DMD, SCD5, GNA13, MT1X, SLC16A1, EGR2, PNMA2, NHERF1, LTF, TREM1, KLK13, CSRP3, SFRP1, MUC5AC,
OXA1L, LRRN3, LGALS13, TARBP1, ARHGEF6, ARID4A, CD200, SLC2A3, SERPINA3, ABCG2, EXOC5, DHRS9, GAP43, CARHSP1, ABLIM1, SPRR2B, PDE4B, FGFBP1, FOXG1, CX3CL1, GPC3, HACD3, EFEMP1, NES, AKAP12,
MT1HL1, IL32, MYO1C, PHLDA1, CDH2, PLP1, ASAP1, GUCY2C, DEFB4A, MT2A, SMC1A, TNFSF10, ATP5PD, BBOX1, HBB, SLC5A6, BCAT1, JPT1, ASH2L, DAZAP2, B2M, MT1H, KIF5C, SPRR1A, CDC42,
CES1, IGBP1, CAMK2N1, RALB, IL1RN, TYRP1, IL1R2, OAS2, TMPRSS11D, ADPRM, UQCRC2, MT1G, ETFB, F3, RSL1D1, CEACAM7, COMMD10, NMB, CRNN, DOK5, MCL1, MT1F, PDZK1IP1, MPO, GIMAP4,
COX4I1, HAUS4, AP1S2, NCAM1, LPAR6, RHCG, ETHE1, PTPRZ1, FGF13, EDNRB, IL17RB, ERAP2, IGFBP5, C7, NIBAN1, SRPX2, EIF2S3, BEX1, PSMD4, DIRAS3, RGS4, DKK1, RPL26, IFITM1, ATG5,
NCOA4, EPAS1, TSPAN7, SERPINB1, PRKCH, ATF3, S100B, RNF125, CEP15, CRABP1, PLPBP, SLC16A2, ORM1, C1orf54, DLK1, ENTPD1, MOXD1, GASK1B, CEMIP, SLC4A4, SYT11, TUBB2A, RNASET2, VTI1B, UGP2,
NPM1, DEFB1, GDI2, C14orf132, RPL36, GPM6B, VSNL1, SERPINB4, BMP7, MRPL19, CLCA4, RGCC, IFIT1, CFDP1, HLA-DRB1, EDN3, NDUFV2, NIPSNAP1, GPR65, ME2, NFATC3, ACTA2, DAXX, ALOX5AP, GALNT12,
LMO3, DCTN4, YIPF5, IFI44, STOM, FABP5, PLCB1, RASGRP1, DHRS2, OLFML3, SLC2A5, CCL20, ATF6, DLST, CTSS, TMPRSS11E, SET, HLA-B, S1PR1, CRABP2, ACTG2, IFI16, RHOA, ACP6, EIF4EBP1,
DHRS3, GPR171, MGAT4A, NREP, LYVE1, SYK, RLN1, LY96, HILPDA, GCNT3, ALDH1A2, ARHGEF3, PRKCQ, LAIR2, ARHGAP15, IFITM3, CNN1, JAM2, CNN2, PLAUR, COG7, CD74, CCL4, TFPI

Set: LILRB1
leukocyte immunoglobulin-like receptor, subfamily B (with TM and ITIM domains), member 1. This gene is a member of the leukocyte immunoglobulin-like receptor (LIR) family, which is found in a gene cluster at chromosomal region 19q13.4. The encoded protein belongs to the subfamily B class of LIR receptors which contain two or four extracellular immunoglobulin domains, a transmembrane domain, and two to four cytoplasmic immunoreceptor tyrosine-based inhibitory motifs (ITIMs). The receptor is expressed on immune cells where it binds to MHC class I molecules on antigen-presenting cells and transduces a negative signal that inhibits stimulation of an immune response. It is thought to control inflammatory responses and cytotoxicity to help focus the immune response and limit autoreactivity. Multiple transcript variants encoding different isoforms have been found for this gene. [provided by RefSeq, Jul 2008] (NCBI Entrez Gene Database, 10859)
Link: https://ncbi.nlm.nih.gov/gene/10859
